# RAB11FIP2

Organism: Homo sapiens
Source: Harmonizome dataset CM4AI KOLF21J CRISPRi Gene Perturbation Atlas
Set type: gene perturbation
Association: gene-gene perturbation associations by differential expression of gene A following perturbation of gene B
Measurement: gene expression by RNA-seq

RAB11 family interacting protein 2 (class I).  (NCBI Entrez Gene Database, 22841)

Increased expression (230):
ITGAM, LY6K, ANKRD53, TTC36, CRYGN, LILRA6, ENPP3, DRD2, KRT78, VAX2, SIX1, IZUMO4, LVRN, AQP7, TNR, TNFRSF19, SLITRK1, UTS2, PTGER2, TSPAN19, ABHD15, PSMB3, PRR18, GALNT15, BCL2L15,
ATP13A5, PCDHA8, MYH13, GGT6, CHRD, GZMA, TLR6, MTMR2, MAP1LC3C, PCDHB11, TMIE, APMAP, MAG, RS1, OR2A2, PRKAG3, OR8A1, SPAM1, PPBP, TXNDC2, MUC1, PNMA5, ZNF560, LRRC56, PAX7,
DPYS, CEP295, IGFL3, SYCP2, NRN1, PLVAP, TPBGL, FAM187B, NAPSA, SLC6A7, CARD18, USP26, IFITM1, TCHHL1, CATSPERH, TRIM75, LY6L, MAJIN, DYNLT4, TBXT, CCDC198, CCN5, RESF1, CIAO2A, STYXL2,
SERTM2, FNDC10, SPMAP2L, CIMIP2C, OR2I1, DNAAF19, GNG14, C1orf232, CIMAP1D, H2BK1, CFAP97D2, MDFIC2, GPAT3, MELTF, ERVW-1, SPATA25, GPR37L1, OSTN, DLK2, DLK1, NPIPB8, GPR83, PNPLA1, PTH, MYOC,
TSPAN8, ADRB3, HAO2, OR10H1, ALX4, HRNR, TRPC7, SPI1, OTUD1, ELOVL3, DNAAF1, KRT81, KLRF1, IFNK, FAM47C, MAGEB17, KRT13, OR56A4, KCNA6, SUPT20HL1, LCNL1, CST5, EFCAB9, HHATL, AK1,
SCN3A, HTR4, MAGEA12, LY6G5C, BIN2, CD8A, TRPM8, PATE3, CHRM4, MT1A, SLC30A10, LCN9, ERICH6B, UBXN10, SLC38A3, TCAP, MYADML2, TYR, SERPINB3, NPY2R, MB, GJC3, BTG4, SOSTDC1, PLA2G12B,
C11orf16, SLC6A13, CBX8, LMOD3, IL19, P2RX2, ANKRD20A1, TTC16, FAHD2B, GFRAL, CFI, NPIPA8, PRSS21, FGF7, HBZ, TRPV3, KIAA1755, PRR29, CPSF2, SLC39A12, BMP6, MEIKIN, ANKK1, BMP3, ATOH7,
TBATA, LBX2, STRA8, OTUD6A, TAS2R46, JAM2, ASPA, SCNN1G, GPR26, PITX3, ADAD2, PPP1R3G, HAUS8, RHOJ, MRPL55, KRT222, TRPM3, TPGS2, PHAF1, PARP10, GPRC5C, C4orf33, CFAP57, ISLR2, KGD4,
RASSF10, CDH5, DHRS7B, LIPI, NAGLU, LEPROTL1, PSMB2, TOMM20L, IKZF1, STMN1, IMP3, UBE2K, ATP5MK, COL2A1, MCM7, PSMD2, TM6SF2, DHTKD1, LRAT, PPP2CA, CCDC102A, GMCL1, DTX4, TSC22D3, SPDYE1,
SCAF1, PAPOLA, GOLGA6L10, TATDN2, CHRM3

Decreased expression (142):
- ZNF497 (zinc finger protein 497)
- ARHGEF38 (Rho guanine nucleotide exchange factor 38)
- LRRIQ3 (leucine rich repeats and IQ motif containing 3)
- SCT (secretin)
- FAM50B (family with sequence similarity 50 member B)
- LMTK1 (lemur tail kinase 1)
- SH3PXD2A (SH3 and PX domains 2A)
- ADRA1A (adrenoceptor alpha 1A)
- NWD1 (NACHT and WD repeat domain containing 1)
- OOEP (oocyte expressed protein)
- ZBTB38 (zinc finger and BTB domain containing 38)
- CAPN14 (calpain 14)
- LRRC61 (leucine rich repeat containing 61)
- PTPRT (protein tyrosine phosphatase receptor type T)
- MMP28 (matrix metallopeptidase 28)
- ERVFRD-1 (endogenous retrovirus group FRD member 1, envelope)
- RAB11FIP2 (RAB11 family interacting protein 2)
- KLLN (killin, p53 regulated DNA replication inhibitor)
- ZNF597 (zinc finger protein 597)
- GUK1 (guanylate kinase 1)
- MACF1 (microtubule actin crosslinking factor 1)
- IQCK (IQ motif containing K)
- EHD4 (EH domain containing 4)
- PRELP (proline and arginine rich end leucine rich repeat protein)
- TRIM72 (tripartite motif containing 72)
- ARRDC2 (arrestin domain containing 2)
- DEPDC1B (DEP domain containing 1B)
- CD5 (CD5 molecule)
- SCG2 (secretogranin II)
- OLAH (oleoyl-ACP hydrolase)
- CGNL1 (cingulin like 1)
- VCAN (versican)
- PSME3IP1 (proteasome activator subunit 3 interacting protein 1)
- EPOP (elongin BC and polycomb repressive complex 2 associated protein)
- SMIM41 (small integral membrane protein 41)
- CIMAP2 (ciliary microtubule associated protein 2)
- GPRASP3 (G protein-coupled receptor associated sorting protein family member 3)
- JAML (junction adhesion molecule like)
- FNDC11 (fibronectin type III domain containing 11)
- CPNE8-AS1 (CPNE8 antisense RNA 1)
- BNC1 (basonuclin zinc finger protein 1)
- NUP37 (nucleoporin 37)
- ANO3 (anoctamin 3)
- GDF6 (growth differentiation factor 6)
- C1QL2 (complement C1q like 2)
- STARD6 (StAR related lipid transfer domain containing 6)
- LRRC73 (leucine rich repeat containing 73)
- HNF1B (HNF1 homeobox B)
- TRMT13 (tRNA methyltransferase 13)
- ABCA9 (ATP binding cassette subfamily A member 9)
- BCO2 (beta-carotene oxygenase 2)
- IARS2 (isoleucyl-tRNA synthetase 2, mitochondrial)
- DRC5 (dynein regulatory complex subunit 5)
- PRSS51 (serine protease 51)
- SPMIP11 (sperm microtubule inner protein 11)
- SLC31A2 (solute carrier family 31 member 2)
- PLA1A (phospholipase A1 member A)
- BCO1 (beta-carotene oxygenase 1)
- PIK3R6 (phosphoinositide-3-kinase regulatory subunit 6)
- ASL (argininosuccinate lyase)
- RANBP3L (RAN binding protein 3 like)
- TNFRSF21 (TNF receptor superfamily member 21)
- DEFB134 (defensin beta 134)
- KLHL41 (kelch like family member 41)
- CRYBB3 (crystallin beta B3)
- GPR12 (G protein-coupled receptor 12)
- ITGB3 (integrin subunit beta 3)
- NRSN1 (neurensin 1)
- SEL1L2 (SEL1L2 adaptor subunit of SYVN1 ubiquitin ligase)
- SERPINB8 (serpin family B member 8)
- PCSK7 (proprotein convertase subtilisin/kexin type 7)
- TRHR (thyrotropin releasing hormone receptor)
- FAM181B (family with sequence similarity 181 member B)
- MORC2 (MORC family CW-type zinc finger 2)
- ZNF879 (zinc finger protein 879)
- TGM2 (transglutaminase 2)
- EBI3 (Epstein-Barr virus induced 3)
- PLD3 (phospholipase D family member 3)
- TNFSF9 (TNF superfamily member 9)
- GDAP2 (ganglioside induced differentiation associated protein 2)
- DOCK5 (dedicator of cytokinesis 5)
- TAF1B (TATA-box binding protein associated factor, RNA polymerase I subunit B)
- POLD4 (DNA polymerase delta 4, accessory subunit)
- NEDD4L (NEDD4 like E3 ubiquitin protein ligase)
- PDLIM2 (PDZ and LIM domain 2)
- GM2A (ganglioside GM2 activator)
- MRPS35 (mitochondrial ribosomal protein S35)
- BIN3 (bridging integrator 3)
- PLPP5 (phospholipid phosphatase 5)
- LUC7L (LUC7 like)
- PECR (peroxisomal trans-2-enoyl-CoA reductase)
- PRPSAP2 (phosphoribosyl pyrophosphate synthetase associated protein 2)
- NCAPD2 (non-SMC condensin I complex subunit D2)
- BRCC3 (BRCA1/BRCA2-containing complex subunit 3)
- ATP6V1E1 (ATPase H+ transporting V1 subunit E1)
- BAD (BCL2 associated agonist of cell death)
- MLH1 (mutL homolog 1)
- RASD1 (ras related dexamethasone induced 1)
- ARHGAP30 (Rho GTPase activating protein 30)
- STRIT1 (small transmembrane regulator of ion transport 1)
- PRSS53 (serine protease 53)
- BMP2K (BMP2 inducible kinase)
- DNAAF3 (dynein axonemal assembly factor 3)
- MAOA (monoamine oxidase A)
- SESN2 (sestrin 2)
- LAMTOR3 (late endosomal/lysosomal adaptor, MAPK and MTOR activator 3)
- DENND2A (DENN domain containing 2A)
- ERLEC1 (endoplasmic reticulum lectin 1)
- GCFC2 (GC-rich sequence DNA-binding factor 2)
- IPO9 (importin 9)
- POLR2M (RNA polymerase II subunit M)
- UBAP1L (ubiquitin associated protein 1 like)
- RSPH14 (radial spoke head 14 homolog)
- ZNF471 (zinc finger protein 471)
- ZNF491 (zinc finger protein 491)
- CNTN2 (contactin 2)
- SP6 (Sp6 transcription factor)
- RPL3L (ribosomal protein L3 like)
- ZDHHC15 (zDHHC palmitoyltransferase 15)
- TTPA (alpha tocopherol transfer protein)
- PIGM (phosphatidylinositol glycan anchor biosynthesis class M)
- SYT9 (synaptotagmin 9)
- GPR137C (G protein-coupled receptor 137C)
- PLCXD2 (phosphatidylinositol specific phospholipase C X domain containing 2)
- HPDL (4-hydroxyphenylpyruvate dioxygenase like)
- ZNF107 (zinc finger protein 107)
- SACK1G (scaffolding CK1 anchoring protein G)
- TRNT1 (tRNA nucleotidyl transferase 1)
- STK35 (serine/threonine kinase 35)
- HERC5 (HECT and RLD domain containing E3 ubiquitin protein ligase 5)
- ZNF850 (zinc finger protein 850)
- TSSK6 (testis specific serine kinase 6)
- GYPE (glycophorin E (MNS blood group))
- ZNF446 (zinc finger protein 446)
- EEIG2 (EEIG family member 2)
- OTULINL (OTU deubiquitinase with linear linkage specificity like)
- H2AC21 (H2A clustered histone 21)
- NPHP3 (nephrocystin 3)
- CREB3L2 (cAMP responsive element binding protein 3 like 2)
- STRN3 (striatin 3)
- FAM120AOS (family with sequence similarity 120 member A opposite strand)
- CD7 (CD7 molecule)
